Everolimus_SW 1088
Homo sapiens, Harmonizome dataset Tahoe Therapeutics Tahoe 100M Perturbation Atlas

Everolimus perturbation in SW 1088 cell line (Tahoe Therapeutics)

Set type: drug perturbation
Association: gene-drug perturbation associations by differential expression of gene following drug perturbation
Measurement: gene expression by RNA-seq

Increased expression (100):
MT2A, FTH1, HSP90AA1, TGFBI, LDHA, RUNX1, LRRFIP1, AGAP1, ENO1, NAMPT, HMGA2, ZBTB20, HILPDA, IGFBP7, NFAT5, ERRFI1, RABGEF1, HSP90AB1, SERPINE1, FNDC3B, ECE1, ARIH1, KCNMA1, COL6A2, RNF145,
IQGAP1, TTC3, HYOU1, RPS8, CSNK1A1, PRELID2, KMT2E, FNDC3A, FTL, RPL37A, ATP13A3, VEGFA, ZC3HAV1, CALD1, ZNF395, GOLGA4, KYNU, DDX1, SNX13, ITGA2, PKM, FAM13A, BACE2, IMMP2L, PDIA3,
ANKRD11, RNF24, MAP3K13, ZMIZ1, IL6ST, STC1, SRRM2, VIM, CADM1, RPS6, RYBP, IRAK2, RARS1, B2M, PTPN14, MMP2, ZCCHC7, EIF2S2, SLC2A1, GOLGB1, RACK1, MCFD2, RPL26, BBX, HNRNPC,
TRIO, RALGAPA2, SEC22A, RPL23, VMP1, CSDE1, LOC102724023, SYNJ2, TMBIM6, TPT1, MYLK, DDX18, PGM3, WNT5A, HUWE1, ITCH, RIN2, RPS3, ZMYM2, RPS17, RPL5, CYLD, POLR2A, NKTR, RALY

Decreased expression (100):
IGFBP3 COL6A3 GAPDH COL1A1 COL1A2 HSPA5 FN1 TMSB10 UBC CDH13 POTEF AHNAK SERPINE2 LOXL2 LMAN1 SDC4 HLA-B SCD HSP90B1 PDIA4 MARCKS VCL HLA-C PTMA OGA
SPARC PDE4D TMEM158 CYP1B1 CXCL8 SEMA5A LOX CANX F3 MYOF S100A10 PDE10A COL7A1 AKT3 ZNF217 COL5A2 NAV1 COL3A1 SLC16A1 PJA2 TM4SF1 CENPF P4HA2 TFG TPX2
HDAC8 MAP1LC3B NUCKS1 RBM39 NABP1 YWHAB GARS1 EMP1 ARF1 TFPI HNRNPA2B1 AKAP12 LOC112694756 MT1X CCNI RAD51B HBP1 SEC24D PPIB TUBB ACTG1 IARS1 RHEB CST3 GLG1
SMURF2 PAPSS2 RHOA COPB2 NT5C2 LARP1 SUCO RSRC2 TLK1 SLC8A1 CD109 EIF1 TMSB4X ADAM10 SLC6A8 THY1 RPL35A INHBA GNAI3 FAM177A1 IL6 RASAL2 IFIT3 CTSB BIRC6
